Organism: Homo sapiens
Source: Harmonizome dataset LINCS L1000 CMAP Signatures of Differentially Expressed Genes for Small Molecules
Set type: small molecule perturbation
Association: gene-small molecule associations by differential expression of gene following small molecule perturbation
Measurement: gene expression by L1000 assay

Increased expression (26):
1060P11.3, ACSL5, ADAM28, ADD3, APOD, AQP1, ARID5B, CCNG1, CCNG2, CDKN1B, CLCN3, CXCL3, EPS8, ERBB3, MYB, NID2, NUPR1, OSR2, PDCD4, PELI1, PLEKHB1, SELENOP, SYT1, TMT1A, TXNIP,
VAV3

Decreased expression (20):
- ACTN1 (actinin alpha 1)
- BBOX1 (gamma-butyrobetaine hydroxylase 1)
- CYP1B1 (cytochrome P450 family 1 subfamily B member 1)
- DDX3Y (DEAD-box helicase 3 Y-linked)
- DNAJB1 (DnaJ heat shock protein family (Hsp40) member B1)
- EGR2 (early growth response 2)
- EIF4A1 (eukaryotic translation initiation factor 4A1)
- G0S2 (G0/G1 switch 2)
- JUN (Jun proto-oncogene, AP-1 transcription factor subunit)
- KRT17 (keratin 17)
- MAFF (MAF bZIP transcription factor F)
- MYC (MYC proto-oncogene, bHLH transcription factor)
- NRP1 (neuropilin 1)
- S100A10 (S100 calcium binding protein A10)
- S100P (S100 calcium binding protein P)
- SERPINB5 (serpin family B member 5)
- SFN (stratifin)
- SPP1 (secreted phosphoprotein 1)
- SRGN (serglycin)
- TFF1 (trefoil factor 1)

Set: BRD-A18328003_GDC-0980_BT20_3_h_3.33_um
